Set: GSE67266_7_v_1_etoposide_mouse
Species: Mus musculus (genes given as human orthologs)
Database: Harmonizome dataset RummaGEO Drug Perturbation Signatures
Description: wt eto 6h rep etoposide (20µm) replicate /variation vs mk2/2 ko eto rep etoposide (20µm) replicate /variation mk2/3 (RummaGEO, )
Study: GSE67266
Link: https://rummageo.com/term-search?q=GSE67266
Set type: drug perturbation
Association: gene-drug perturbation associations by differential expression of gene following drug perturbation
Measurement: gene expression by RNA-seq

Increased expression (34):
- BMP3 (bone morphogenetic protein 3)
- BTG2 (BTG anti-proliferation factor 2)
- CD36 (CD36 molecule (CD36 blood group))
- CHI3L1 (chitinase 3 like 1)
- CLSTN2 (calsyntenin 2)
- COL15A1 (collagen type XV alpha 1 chain)
- COL6A6 (collagen type VI alpha 6 chain)
- COLEC12 (collectin subfamily member 12)
- CTSE (cathepsin E)
- DLK1 (delta like non-canonical Notch ligand 1)
- FABP3 (fatty acid binding protein 3)
- FREM1 (FRAS1 related extracellular matrix 1)
- GPNMB (glycoprotein nmb)
- GREM1 (gremlin 1, DAN family BMP antagonist)
- IDE (insulin degrading enzyme)
- IMPACT (impact RWD domain protein)
- ITGA8 (integrin subunit alpha 8)
- LBH (LBH regulator of Wnt signaling pathway)
- LHX8 (LIM homeobox 8)
- LIMCH1 (LIM and calponin homology domains 1)
- MAB21L2 (mab-21 like 2)
- MEOX1 (mesenchyme homeobox 1)
- MFAP2 (microfibril associated protein 2)
- MGP (matrix Gla protein)
- NNT (nicotinamide nucleotide transhydrogenase)
- OCIAD2 (OCIA domain containing 2)
- PAX3 (paired box 3)
- PRNP (prion protein (Kanno blood group))
- PRRG3 (proline rich and Gla domain 3)
- PTN (pleiotrophin)
- SCPEP1 (serine carboxypeptidase 1)
- STEAP3 (STEAP3 metalloreductase)
- TIMP2 (TIMP metallopeptidase inhibitor 2)
- WDFY1 (WD repeat and FYVE domain containing 1)

Decreased expression (24):
ITIH2, HAPLN1, SEC16B, ABHD14B, PAFAH1B2, FAM216B, MLH1, TFPI, EFCAB5, C1QTNF2, ENPP2, INHBC, PKHD1L1, ARSJ, GFPT2, UCN2, PCDHAC1, RPL29, IBSP, GPER1, ACKR1, MAGEL2, TRIM55, MAPKAPK2
